Screen: Cell-essential genes in SW48
Species: Homo sapiens
Database: BioGRID ORCS
Description: To identify gene hits at an FDR < 0.05, ORCS estimated FDRs for the CERES Avana dataset using customized gold-standard positive and negative sets of genes. The custom positive set included genes essential in at least 90% of cell lines in both the CERES Avana dataset (PMID:29083409) and the 10 lines included in Bertomeu et al. (PMID:29038160). The custom negative set included genes essential in zero cell lines from one of the two datasets and in <=10% of the other dataset.
Cells: SW48 (Colorectal Adenocarcinoma Cell Line)
Setup: Timecourse, 21 Days
Phenotype: cell proliferation
Library: Avana (CRISPRn, knockout, Cas9)
Format: Pool, negative selection
Genes scored: 17670
Analysis: CERES
Hit criterion: Score.2 (FDR) < 0.05
Study: Meyers RM (2017), PMID 29083409

Hits (1642):
TBC1D3C, POLR2L, RAN, RPL23, BUB3, DONSON, RPL12, TXNL4A, SS18L2, SNRNP200, POLR3K, PSMB3, RPS20, CDC45, PSMB6, ESPL1, VPS25, PSMA3, CDC123, PRPF19, GINS2, PCNA, EEF2, SARS1, FARSB,
MED30, ATP6V0C, SPC24, RUVBL1, DDX49, POLR1C, DYNLRB1, KPNB1, RPL37, CPSF1, DPAGT1, PAFAH1B1, BRF2, PLK1, YRDC, CHAF1B, CCT3, ANAPC11, SF3B4, PSMD7, AIRIM, UTP4, CDAN1, EIF2S1, CCT4,
MYC, SRSF7, CDC27, COPB1, SNRPD1, SRSF2, PRELID1, GEMIN5, CDCA8, CDK7, WDR82, RPS11, RPL11, NIP7, EIF4A1, NCAPG, PSMA1, MMS22L, FAU, NCBP2, LUC7L3, RACK1, RPL4, SUPT6H, PSMD14,
CDK1, PPWD1, POLR3H, CDC16, ETF1, RPLP0, ATP6V1B2, POLR2I, RRM1, POLR2J, DDX55, SNRPD2, TBC1D3H, UTP15, CHMP6, ATP6V0B, SNRPF, DDX41, RUVBL2, RNPC3, SNRPB, TUBB, LRR1, DBR1, WDR18,
CDC20, POP5, DHX37, MASTL, DDB1, COPG1, MAK16, NOL10, DNAJC17, POLR2E, EIF1AD, PSMB4, TRMT112, CPSF4, ANKLE2, PDRG1, PRPF31, RPL9, TIMM10, SYF2, PSMA6, THAP1, RPL32, COPS6, RPL8,
VCP, RRM2, SNRPA1, WDR43, HAUS5, AARS1, MED11, CNOT3, PFDN2, SF3A1, EIF3CL, SAP30BP, MTREX, CLTC, TOP2A, DHX8, SMU1, POLR2A, OSGEP, RPA1, RPAIN, SF3B5, PRPF8, RMP64, NELFB,
YARS1, SFPQ, ACTL6A, MARS1, DDX56, INTS6, POLR2B, RPL10A, TARS1, AFG2B, DTL, CHMP2A, SLC39A7, SNRPE, RPS13, RPL24, HAUS1, GPN2, PRPF38B, XAB2, QARS1, KIF11, PHF5A, COPS5, RPS29,
WDR74, DYNC1I2, SNAPC5, WEE1, SDE2, PMPCB, RPL18, POLR2C, CDC7, CDC5L, SOD1, TCP1, RPP40, LYRM4, ATP6V1F, CIAO1, SF1, XPO1, RPL27A, UBE2M, SF3A2, HEATR1, SLC7A6OS, INTS3, SMC2,
WDR75, NDC80, LSM2, NOC3L, YARS2, CIAO3, CLNS1A, SNRNP25, ALG2, TUBGCP2, BUB1B, BUD31, SF3B3, UBTF, PSMC5, U2AF2, KARS1, PSMG4, RPS9, PDCD11, ATP6V1A, SNRNP70, NUS1, NUDT21, SCAP,
ZMAT2, NFS1, PPP1R2, RPS6, XRCC6, MTBP, RNGTT, SAE1, EIF3G, URB1, RAD9A, MIS18A, PSMD6, THOC7, CENPW, RFC2, RPAP1, DUT, RAE1, GRPEL1, RPL3, EIF3A, PRPF6, ARIH1, SBNO1,
SBDS, SPC25, NOB1, POLE2, CTCF, TMED7, CDT1, NOP2, PSMD3, TXN, MAD2L2, HSPA5, SNAPC1, RPL19, PELP1, COPA, POLR2D, TPX2, POLD3, POLR3A, CHORDC1, EXOSC6, RPL27, RBM25, PSMC3,
HNRNPK, UBR4, INTS11, DAD1, RBM8A, CHMP5, TUT1, LTO1, ORC6, PCBP1, EIF3D, BYSL, SPCS3, SSRP1, POLE, RFC3, PMF1, ATP6V1G1, ZPR1, RSL24D1, NARS1, CRCP, PFDN1, PCBP2, CHEK1,
TRAIP, NOP9, RPS8, PDCD2, RBM22, IK, RACGAP1, PAK1IP1, DCTN5, TSR1, PSMA7, CDC23, BUD23, RPP21, PSMB5, FMC1-LUC7L2, EIF2B3, DHDDS, RPS19, RPS15A, TRRAP, PRIM1, EXOSC8, FBL, CIAO2B,
DHX33, PSMD4, KIN, ARL2, ECT2, TBCB, RPN2, NEDD1, SYS1, SNRNP27, ELL, EXOSC4, MCM7, SART1, DCLRE1B, BRIX1, PELO, PUF60, FOXD4, NEDD8, POLD1, TAF1C, MCM2, RPL31, PRC1,
SRBD1, CCNA2, HDAC3, RPLP2, EIF3B, POLR1A, RCC1, DTYMK, TRIAP1, KRI1, RPL7, MED26, EIF3E, MAT2A, PSMA5, ATP2A2, RRP12, TOMM22, NOP56, UFD1, PDAP1, NXF1, USP36, PAXBP1, PWP2,
KRR1, MRGBP, RBM39, GINS1, ADSL, DDX54, YJU2, PSMD13, TINF2, NOP58, EIF5, FNTB, WBP11, TBCA, NIFK, RPL17, NOC4L, TOP3A, TAF6, POP1, WDR7, PPP1R8, CFAP298, RABGGTB, GTPBP4,
RPL6, RRS1, NUP93, GUK1, HSPE1, U2SURP, RPA2, LONP1, TRNT1, TUBGCP5, TRAPPC4, TIMELESS, ELP5, HSPA9, ZBTB11, POLR2K, CRNKL1, TICAM2, IMP4, NACA, INCENP, CCNH, UBL5, H2BC11, DNAJC9,
TMA16, TRAPPC3, SNAPC2, MTOR, SUPT5H, TTC27, SRFBP1, RPP30, RPS28, ROMO1, GPN3, RPL14, ZNHIT2, NCAPD3, AFG2A, MCM5, RRN3, INTS9, RPS16, RPS3, YKT6, THOC1, SAP18, HNRNPC, CHD4,
NUP85, MED8, MCM4, NLE1, VPS18, SPOUT1, ARMC7, HARS1, GTF3A, USP5, DMAP1, NVL, PSMA2, PRMT5, COPB2, GSPT1, CENPA, POLR3B, RPS5, BCLAF1, PSMA4, RBBP4, SF3B1, DDX51, BCL2L1,
RPL7A, RNMT, RSL1D1, ZNF830, UPF2, CDC42, RPN1, PSME1, SMC4, VMA22, NOL9, BOP1, UBE2N, NAA50, CAPZB, WDR5, TAF8, SF3B2, ISY1, IMP3, RPS14, GNL2, ZMAT5, NAT10, U2AF1,
PPP1R10, BIRC5, SNRPC, PABPN1, NCBP1, DCTN6, TTI2, RABGGTA, SNU13, SASS6, CSTF1, ISCU, TPR, UBA2, PABPC1, TBCC, PHB1, ALDOA, EIF4A3, PFDN6, NAA15, TOMM40, PMPCA, RPS25, TAMM41,
UTP20, DDX47, METTL16, H2BC13, EBNA1BP2, RAD21, H3C15, RPL18A, AURKB, GPN1, KRABD5, CHERP, KANSL3, RPL35, BORA, EIF3I, INTS7, SEC13, POLR2G, NAE1, ESF1, RAD51D, XRN2, RPS12, POLR1E,
PSMD1, EIF3H, LSM3, HSPD1, UTP3, TERF2, SRSF11, PLK4, TICRR, TONSL, NUP88, NSF, SPCS2, PCF11, GEMIN6, HYOU1, WDR12, EWSR1, WDR55, POLR1H, CSTF3, ELP1, NUP133, NUDC, GPS1,
MRPL49, CHAF1A, SLU7, RPL26, WARS1, CSNK2B, LSM7, NUF2, PSMD11, SF3A3, USP7, SYMPK, TANGO6, SSU72, MRPL21, UPF1, POLR2F, RPS24, NOL6, ILF3, CTNNB1, COPE, CKAP5, KIF23, NCAPD2,
HYPK, YJU2B, PLA2G10, GTF2B, CARS1, RGPD6, WDR46, ILF2, CIAPIN1, PRPF3, IPO13, ANAPC4, CENPK, TAF5, ALG11, TTI1, STRAP, SMG5, EIF6, TUBG1, RPL15, ELOB, WDR77, DDX11, CENATAC,
NMD3, IARS2, LETM1, SEC61A1, CCDC86, RBM48, CDK9, ISCA2, UTP18, ECD, BRCA2, GARS1, PSMB2, SETD1A, MDN1, VPS13D, CDC6, PAM16, NELFA, COX17, SCFD1, COPS3, TERF1, FEN1, SUPV3L1,
SRSF3, OR4F4, CDCA5, CACTIN, MFAP1, DDX42, PPAN, ALG14, CDIPT, OIP5, HAUS6, MRPL57, RPAP2, INTS4, SMG1, ESS2, BMS1, SMN2, SNAPC3, SNRNP35, EMC3, PSMC2, RPS2, PPP1R12A, MED17,
CYCS, NOP10, AURKA, INTS5, SRP72, NDOR1, PRPF38A, UBE2Z, RPL13, EFTUD2, PSMG3, DNAAF10, SDHD, VPS33A, GGTLC2, TAF10, RPA3, ATF4, RPS17, PLRG1, SMC3, DYNC1H1, EMC7, GTF2A2, TPT1,
JAZF1, VMA12, CCT5, METTL3, RPS3A, TRAPPC1, ST20-MTHFS, FCF1, TIMM29, SPRTN, SNRPG, RPL22L1, PPP4C, MRPL27, ELAC2, IARS1, GTF2E1, TBL3, CCND1, INTS1, WDHD1, TRAPPC11, HAMP, NUP155, DPH3,
RPL5, NDUFB6, HINFP, MED9, RFT1, SENP6, RPL23A, GINS4, PHB2, EIF3M, GRWD1, THOC3, SRP14, DHPS, NPLOC4, RPS23, GMPS, AKIRIN2, RPL36, FBXO5, MMS19, MPHOSPH10, DDX24, POLR1F, ANAPC2,
CUL1, CEP192, RPS27A, TIMM22, NSMCE3, MED6, C19orf53, DDX23, DDOST, EXOSC2, RPL37A, CCT2, EXOSC10, CPSF6, VARS1, GINS3, COPZ1, SURF6, CDC37, TRAPPC8, RPE, SNRPD3, SRCAP, SRPRA, PCID2,
SOD2, NUP205, TAF7, NUP214, GCN1, RRP15, SGF29, DARS1, SRSF1, SON, DNM1L, MRPL4, CNIH4, CPSF2, TNPO3, MZT1, PKM, URI1, POLR1B, AHCY, LSG1, RPL38, NSMCE1, ANKRD20A2P, MRPL33,
RBBP6, SMARCB1, KAT5, HIRA, PPP2R1A, PRELID3B, STX18, EEF1G, PWP1, MOCS3, PNKP, EEF1A1, ALG1, NUMA1, CTDP1, UROD, SNW1, SNIP1, NPAT, AQR, ARCN1, NRDE2, VPS41, PPY, LAMTOR2,
DIS3, WDR1, MRPL53, NCAPG2, ERH, TTC1, NFYC, PPP6C, TUBGCP3, FAM86B1, DHX15, CCAR1, TARDBP, PSMC6, RBM17, GOLGA8K, MRPS21, CTPS1, HNRNPH1, ERCC2, CEP131, RIOK2, KLC2, STIL, XRCC3,
RPP14, CPSF3, CINP, ATP5F1B, RPS15, HNRNPM, PTPA, COASY, TTK, PAF1, UQCRH, RBBP5, EXOSC3, PPP2CA, HARS2, CLP1, POTEG, RPS7, DR1, SRP19, TMX2, DDX10, SARNP, EPRS1, CENPN,
ELP3, COPS4, PALM2AKAP2, PDCD5, MVK, DENR, H3-3A, ZNF816-ZNF321P, EIF4G2, PDCD6IP, NOP16, ELP6, PKMYT1, SLC25A3, GBF1, TSFM, RANGAP1, VPS28, MRPL34, MCM6, SART3, RIOK1, GMNN, CWC22, SIN3A,
CHCHD1, PGPEP1, CCNB1, MRPS23, EP300, UBA3, RBBP8, WRN, CMTR1, PPP1R11, NPIPA1, NOP14, ANAPC1, UPF3A, PRMT1, MRPS11, RBM19, GGPS1, PPA1, NHP2, COPS8, PTPN23, CCDC59, NSA2, CHCHD4,
RBMXL1, SEM1, ZNHIT3, USP8, ZNF492, CLSPN, EEF1B2, LTV1, VHL, ZNG1B, SUGT1, NAA25, GAPDH, CMPK1, CDK4, RFC5, FAM25G, GOLGA6L1, MARS2, LSM8, SLC7A5, PI4KA, IFITM3, DPY19L2, TPI1,
ACTR8, RNF8, ORC1, SRSF10, EXOSC5, PSMD2, TRAPPC5, KANSL2, GEMIN4, SLC25A10, TUBGCP4, HMGCS1, IFITM2, KIF18A, MSTO1, MYBL2, EIF2S2, SUPT16H, TEDC1, DHX16, MTRNR2L8, RPF1, NCAPH2, AAMP, MTPAP,
H2AC4, EXOSC1, TFRC, NRBP1, SDHAF1, BRD4, ACTR6, SNF8, TSG101, SMG6, H2AZ1, RTF1, FAM32A, DNM2, FNTA, TELO2, CTNNBL1, RNF168, MED18, MIS18BP1, WDR3, PTCD3, EEF2KMT, ACTR2, 729574,
TTF2, HNRNPU, TMEM258, MVD, PGS1, EIF2B1, NCAPH, VPS51, RPS18, PRRC2A, CACNB3, CSE1L, MRPL10, BUD13, KRTAP10-9, INS, HJURP, AP2S1, ABCF1, USPL1, ANAPC13, RBM14, SUGP1, THOC5, LCE1C,
EIF2B2, EARS2, CCT8, YEATS4, AQP7, CEP43, NRF1, SGO1, STX5, MAX, EFL1, PSMG2, EIF2B4, NUP107, DOLK, TUBB8, ABT1, ZNF468, TSPYL5, UBE2L3, EIF4B, CDK11A, SRRM1, ATP5MF, HAUS8,
ANAPC15, CYC1, BANF1, H2AX, ATP5F1D, TEX10, IPO7, WNK1, MRTO4, ACD, CUL2, CENPH, HAUS4, PDCD6, HAUS3, MKRN1, SHQ1, SFSWAP, ANKRD49, DDX27, KRTAP4-2, KCMF1, OR1E2, TSEN54, RAD51,
LENG1, COG3, AATF, CIT, RRP7A, FIP1L1, TWNK, NBPF3, ATP5ME, RCL1, TIMM44, SPTLC1, H2BC4, DCTN3, EMC1, PPIA, RPS27, UBE2D3, NOL7, ZC3H18, SETDB1, GEMIN7, RBM42, MRPL12, OTOP1,
NOL12, YY1, RBM28, RAD17, GFER, GTF2H4, AK6, CDK2, H2AC20, ESPN, ARFRP1, GNB1L, ZNF335, SPDYE2, NHLRC2, MNAT1, GSTT2B, TARS2, NUBP1, OR4F21, RNPS1, PSMB1, H2AC12, SRP54, DSN1,
ZNG1E, SETD2, ALG1L1P, NUDT4, NOL8, C9orf78, HSCB, PRPF40A, TOP1, PPIE, TOMM20, MRPL18, SNRNP40, OR1D2, NDUFS5, SMNDC1, EIF3F, CTU2, SACM1L, SRRT, NELFE, PSD4, NKAPD1, TFIP11, MED22,
OSTC, GLE1, CPNE7, PIK3C3, POLR3E, YPEL5, EMC4, GET3, H3C13, ANKRD11, UFM1, FARSA, CCDC9, MT2A, ZNG1C, MRPL39, USF2, BCAR1, ZNF574, MYBBP1A, GTF3C1, CFD, ACIN1, POLR3F, NUP62,
PRAMEF5, CNOT9, ATP6V1H, ABCE1, GAR1, THG1L, XPO5, DNAJC11, COX6C, NAPG, NOLC1, TCOF1, COX7C, NOTCH2NLA, DRG1, PTBP1, BANP, MRPL43, METTL14, NDUFAB1, BRF1, UQCRC2, TNNT2, COX5A, H1-4,
CEBPZ, CDK5RAP2, MANF, POLR3C, RSRC2, LARS1, RNF20, CCNK, SUPT4H1, FRG2, NUTF2, ATP5MC1, SEC61B, SNAP23, GTF3C6, TMEM82, DBF4, PIGX, H2BC14, GRB2, ZNHIT6, MRPS6, TBCD, H2AC13, RBAK-RBAKDN,
ABHD11, TIMM10B, CDC73, RTTN, POLR2H, ARGLU1, PSMG1, NDUFA11, HAPSTR1, TACC3, GMPPB, ZNF676, TWF1, RFFL, PMVK, FAM133B, CTR9, TADA2A, PSMC1, MAU2, MRPL36, LAMTOR4, EXOSC7, SDHC, SDHAF2,
URM1, UQCRFS1, KRTAP5-7, AFG3L2, KIF14, OR5K2, RMI1, PRPF4, DHX36, MRPS24, BUB1, GOSR2, CRIPTO, CXXC1, CDC40, NUCLEOLIN, POLR1G, MZF1, PPARGC1B, CENPT, AVL9, PCNT, EIF4G1, TSC22D2, CEP68,
DDX19A, ARID1B, NXT1, RRP1, MEPCE, POLA2, VMP1, TOPBP1, ATP6V1E1, MCM3AP, PPIL4, MRPL32, TTC7A, TAF1D, MRPL35, PGD, LRPPRC, RPSA, SMARCE1, VIRMA, CCDC174, FSAF1, NAPA, NOM1, PYROXD1,
YAE1, CRAMP1, YJEFN3, TIMCC, STIMATE-MUSTN1, PRODH, MIS12, IPO9, CWF19L2, ZNF253, SLC25A26, ISG20L2, DCTN2, ELOA3BP, TP53RK, DHODH, RTCB, KHDRBS1, CLDN9, ARGFX, GJA3, NPM3, UBR5, LOC7795, SEPHS2,
MCM3, PGAM1, DDX18, NUDCD3, MED7, PPP1R15B, LSM6, ZNF317, TLN1, H3C1, ZFP69B, SEH1L, PREB, RNF4, TFDP1, KTI12, PTPMT1, ZDHHC17, GSDMA, MAGOH, FDPS, DDN, TRIM9, EIF4EBP1, ADRM1,
MRPS5, NBPF15, H2BC15, HMGN2, GLRX5, EPN3, TEDC2, PPA2, MDM2, MED4, PES1, NPM1, TESK1, CEP152, NDUFAF8, ATP5F1E, PRPF18, OR11H1, PSMD8, LSM4, GET1, SRP68, LRRC37B, HES7, RPL41,
EXOC3, FGF10, CYP27B1, EPC2, MRPL15, METTL17, RGP1, CAP1, PFDN4, RPL28, ICE1, SLC3A2, METTL1, HLA-C, TUBGCP6, RFC4, SEC61G, XRCC2, PPAT, URB2, MRPS35, PFDN5, ZSWIM7, CDK12, H2BC6,
ZBTB17, ATP1A1, DERL2, BORCS8, UBIAD1, THOC6, E2F6, AP2M1, NFRKB, MAPRE1, NDUFA2, SLC35B1, KAT8, DIMT1, DHX9, TRPM7, SERBP1, ATL2, SREBF1, CHMP1A, ARF4, GAK, HGS, UXS1, SKA3,
UBE2I, PPP2R3C, CFDP1, DPPA3, API5, POLR3D, RUMY2, PAICS, PPIL2, WDR26, GNL3, SERF2, UBA5, PRR5-ARHGAP8, RPL36AL, ACTR1A, CEP97, RHOQ, NIPBL, RPTOR, RPAP3, UBAP1, TSC2, MYH9, BTBD9,
RTF2, MYCBP, FDXR, MYO1H, AGAP6, KLHL11, PDCD7, ANAPC5, PRKRA, MRPL55, NAF1, DHFR2, RPL29, OLFML3, KXD1, SRSF6, C1QTNF4, FNBP4, SLC35G6, COG1, SNUPN, CSDE1, ZNF207, DPPA2, POLG2,
PHKG1, PHAX, EXOC7, HOXA11, TEFM, SUCO, ZFR, AKR7A3, MCMBP, MEN1, POT1, CHMP4B, DDX20, PPP1CA, ACTR10, ZNF559, NDUFAF3, EIF4E, IFT70A, CHMP7, SRPRB, DTD2, METAP2, SEC16A, RPRD1B,
MRPL14, PNPT1, FPGS, PACSIN3, RPLP1, C3orf38, UTP23, VPS72, ING3, NDUFS3, GTF3C5, HOXC10, DPPA5, GALP, PSPC1, SNRNP48, OR2T33, SINHCAF, DNAJA1, CPAMD8, TIMM13, MPHOSPH8, ZCCHC9, SDC1, SPRR2G,
POC1A, OGFOD1, NTF4, CHTF8, HEMK2, FAAP20, RAB18, CHTOP, KLHDC8A, PTMA, GRSF1, MRPS26, SUMO2, CHMP3, LRRC37A3, KRTAP5-9, MRPL28, RBM34, AHCTF1, HMGCR, EIF1, GTF2H1, TRIM49C, MRPS30, CILP2,
NAA20, TMEM184A, PYM1, NOC2L, MRPS28, HOMER3, GTF2F2, NFYB, SGPP1, STARD7, CFL1, COQ4, MRPS16, SCD, FAM219A, PRKRIP1, SCRN2, YBX1, EIF3L, E4F1, CDC42SE1, COG4, FBLIM1, RRAS, ZC3H8,
RAD51C, FARS2, COG8, TMEM230, TVP23C, HYCC2, PPP1CB, HMGA1, UTP25, STYXL2, RNF181, CPOX, UQCRB, FPGT-TNNI3K, ATRIP, TSEN34, MED29, TSPAN31, ANGEL1, BCL9L, USP17L5, MXRA7, USE1, PPM1E, TBC1D3B,
UBQLN4, PSMD12, MST1, EIF2B5, PRPF39, CCDC137, NDE1, ZNF506, DIDO1, STRIP1, PSMC4, SMC6, SPDYE1, SAA1, DOHH, JUNB, RTKN, SRD5A3, NFATC2IP, YAF2, MRPL3, RPIA, TUBA1A, TBP, POLRMT,
FMO1, HAX1, LINC03124, PHF12, NMT1, LIN37, PSMB7, ZRANB2, FBXO36, SEC63, TAF12, TTC4, SDHB, COX11, PRAMEF6, PTCD1, BRK1
